Gene list: A549 GIVINOSTAT 100NM 24H
Species: Homo sapiens
Database: Enrichr library Sciplex Drug Perturbation Signatures 2025
Set type: genes differentially expressed after treatment with a drug or compound
Resource: https://jaspar.elixir.no/

Up-regulated or higher (500):
ABL2 ABTB3 ACSL4 ACTG1 ACTN1 ACTN4 ADAM10 ADGRG6 ADGRL1 ADIPOR2 AGFG1 AGPAT2 AGR2 AGTPBP1 AHNAK2 AKAP1 AKAP12 AKAP13 AKAP6 AKR1B1 AKR1C1 AKR1C2 AKR1C3 ALDH1A1 ANK3
ANKH ANKLE2 ANKMY2 ANO10 ANO5 ANO6 ANTXR1 ANXA1 ANXA4 APLP1 APLP2 ARHGAP18 ARID5B ARSK ASXL2 ATF6 ATG10 ATP1B1 ATP2B1 ATP5F1E ATRX AUTS2 BABAM2 BAZ2A BCAM
BCAP31 BCL11B BCL2L1 BMAL2 BMPR2 BNC2 BRK1 BRWD3 BSG CACNB4 CACNG7 CADM1 CALR CALU CAMK1D CAMK2D CARMIL1 CAVIN1 CCDC80 CCNI CD44 CD63 CD70 CD81 CD9
CDC37 CDC42EP3 CDK6 CEACAM6 CELSR2 CENATAC CHD6 CHD7 CHML CHST11 CIAO3 CKAP4 CLASP1 CLDN2 CLINT1 CLPTM1 CLSTN1 CLTA CLTC CLU CNNM1 CNOT1 CNOT12 COL4A4 COL4A5
COL4A6 COL5A2 COPA COX5B CPA6 CPM CRIM1 CRTAP CTDSPL CTIF CTSD CUX1 CXCL5 CXXC1 CYB5B CYBA CYP24A1 CYRIB D2HGDH DCBLD2 DENND1A DERA DKK1 DNAH14 DNAJC1
DNASE2 DNM3 DOCK1 DOCK5 DPP9 DPYSL5 DSG2 DSPP ECE1 EEF1A2 EEF2 EGFR EHBP1 EHD2 EIF3A EIF4E EIF4G1 EIF4G3 ELOVL5 ELOVL6 EMP1 ENAH EPAS1 EPHA2 EPHB2
EPHX1 ERC2 ETNK1 EXOC6B F2R FAM234A FAR1 FAT1 FBN2 FBXL2 FBXW7 FCGBP FGD4 FIGN FLNA FMNL2 FNDC3B FPGS FRMD5 FSTL3 G6PC3 GABRA5 GABRB3 GALNT1 GALNT10
GLCE GLS2 GNAS GPAA1 GPRC5A GPX2 GRAMD1B GREB1L GRN GTF3C1 HACD3 HDAC9 HELZ HERC4 HIBADH HIF1A HIVEP3 HLA-E HOMER2 HPGD HSP90AA1 HSP90B1 HSPA5 IER3 IGF2R
IGFBP4 IGSF3 IMMP2L INPP4B IQGAP1 IQGAP2 ITCH ITGA2 ITGA3 ITGA5 ITGAV ITGB1 ITGB4 ITPRID2 JAZF1 JOSD2 KDM5B KHDRBS1 KIDINS220 KLHL29 KMT2A KMT2E KPNA4 KRT18 KRT19
KRT8 LAMA5 LAMB1 LAMC1 LDAH LGALS1 LHFPL2 LIMCH1 LIN28B LMNB2 LMO7 LONRF2 LPIN1 LPIN2 LRMDA LRP1B LRPAP1 LTBP4 LXN MACROD2 MAGI2 MAGI3 MAGT1 MAML2 MAML3
MAN2A1 MAP1B MARCKS MBOAT2 MECP2 MEGF8 MEIS2 MISP MKLN1 MMAB MOB1A MORC4 MOSMO MRC2 MTMR9 MUSK MYH10 MYO1E NAV3 NCALD NCOA7 NECTIN2 NEDD9 NFIA NHS
NIBAN2 NME7 NOTCH3 NR2F6 NR5A2 NRCAM NRG1 NRP2 NTN4 NUCB2 OAZ1 OSBPL10 OSMR P3H4 PANK2 PAQR5 PARD3 PARD3B PBX1 PCED1B PCYOX1 PDE1C PDE4B PDE7B PDGFD
PDIA6 PDK4 PDLIM1 PDLIM5 PDZD8 PEG10 PGRMC2 PHLDB2 PIGM PKM PLD5 PLEKHA1 PLEKHA2 PLEKHA5 PLK2 PLOD2 POLA1 POLR2L PON2 POTEF PPARG PPP2R5E PPP3CA PRAG1 PRRC2C
PRSS23 PRSS3 PRXL2A PSME1 PTBP3 PTCH1 PTGS2 PTMA PTMS PTPRF PTPRG PTPRK PTPRS PUM1 RAB3B RABAC1 RAD51B RAI14 RANBP17 RAPGEF2 RARS2 RASAL2 RBM15 RDX REEP3
RHOBTB1 RIMS2 RNASE12 RNF213 RNF220 ROCK2 RORA RPL10A RPL11 RPL19 RPL28 RPL3 RPL30 RPL31 RPL38 RPL5 RPL7L1 RPLP1 RPLP2 RPS17 RPS24 RPS3 RPS6KA3 RTN3 RTN4RL2
RUVBL1 S100A6 SAMD12 SAMD4A SATB2 SBF2 SCARA5 SCARB1 SCD SCD5 SCN9A SEC63 SEMA6B SERF2 SERPINE1 SERPINE2 SETD7 SETX SFMBT2 SFTPA2 SH3BGRL3 SH3GL1 SH3KBP1 SLC12A2 SLC20A1
SLC20A2 SLC23A1 SLC27A2 SLC29A4 SLC2A13 SLC2A6 SLC30A9 SLC35B4 SLC35F3 SLC35F6 SLC38A1 SLC38A10 SLIT3 SLMAP SLTM SMC3 SMCHD1 SMIM29 SMYD3 SNAP25 SNX24 SNX6 SOCS5 SOCS6 SORL1
SPATA17 SPTBN1 SRPRA SSR2 STT3B STXBP4 SYNGR2 SYNJ2BP SYT1 TACC1 TANC1 TAX1BP1 TBC1D1 TBC1D14 TCF3 TCF7L2 TEAD1 TET2 TFPI2 TGM2 TGOLN2 THBD THSD4 THSD7A TIMP2
TKT TMBIM6 TMCO1 TMED3 TMEM179B TMX4 TNFSF15 TNRC18 TNS4 TPBG TPD52L1 TPI1 TPM4 TPST1 TRAM1 TRIM16 TRIM9 TSPAN14 TTLL7 TXNDC15 UACA UBA1 UBASH3B UBE3D UBL4A
UBR5 UBXN6 UGGT1 UGGT2 UNC13A UNC5D UQCRC1 USP40 VCAN VDAC2 VOPP1 WDPCP WDR54 WNT7B WWC1 ZBTB38 ZC3H7A ZFHX3 ZFR ZMYND8 ZNF207 ZNF217 ZNF281 ZNF652 ZNF680

Down-regulated or lower (500):
ABCC1, ABCC2, ABCC3, ABCC4, ABL1, ABTB2, ACACA, ACBD6, ACIN1, ACTR2, ADCY9, AHCYL2, AKR1B10, ALDH2, ALDH3A1, ALDH3B1, ANKRD17, ANXA7, AP1S3, ARFGEF2, ARHGAP26, ARHGAP35, ARHGEF12, ARHGEF28, ARHGEF3,
ARID1B, ARL15, ARMH3, ASH1L, ASPH, ASPM, ASXL1, ATE1, ATRN, ATXN10, ATXN2, ATXN7L1, AVL9, BAZ1B, BAZ2B, BCAS3, BCL7A, BDP1, BICD1, BIRC6, BLVRA, BMPR1A, BNIP2, BPTF, BRAF,
BRD4, BRIP1, C2CD3, C2CD5, CA12, CACNA1D, CACNA2D1, CCDC57, CCDC91, CD55, CDC27, CDC42BPB, CDK17, CDKAL1, CDKL5, CDR2, CDS2, CELF1, CENPF, CENPP, CHCHD3, CHD3, CHD9, CKAP5, CLIP1,
CMIP, CMSS1, CNOT10, CNTNAP3, CNTNAP3B, COG5, COMMD1, COMMD10, CP, CPLANE1, CPLX2, CRK, CSGALNACT1, CSPP1, CSTPP1, CTSL, CUL3, DAPK1, DBF4, DCAKD, DCP1A, DDX46, DDX50, DDX52, DDX56,
DENND4C, DESI2, DHDDS, DHRS3, DIS3L, DIS3L2, DLG5, DNA2, DNM1, DSTN, DYNC1H1, EBF1, ECPAS, ECT2, EDF1, EEIG1, EGLN1, EHMT1, EIF3H, EIF3K, ELF2, ELMO1, ENOSF1, EPB41, EPB41L4A,
EPC1, EPRS1, ESYT2, ETF1, EVI5, EXT1, EZR, FA2H, FAF2, FAM13A, FAM168A, FBXL17, FBXO11, FBXO17, FGA, FKBP5, FLNB, FLVCR1, FN1, FOXP1, FTL, FUS, GAPDH, GCLC, GCLM,
GCNT3, GDF15, GEN1, GLIS3, GLYR1, GMDS, GNB1, GOLGA4, GOSR1, GPATCH8, GPHN, GPR135, GPRIN3, GSR, GTF2I, GULP1, H4C3, HDGF, HDLBP, HECW1, HELLS, HERC2, HGD, HNRNPC, HP1BP3,
HSP90AB1, HSPA9, HSPD1, IGF1R, IGSF1, IGSF11, INO80, INO80D, IP6K2, IPO7, IRS2, JMJD1C, JUP, KAT6B, KATNBL1, KDM2A, KIF13B, KIF18B, KIF21A, KIF23, KMT5B, KNL1, KPNA1, KPNA6, KPNB1,
KRT7, KRT81, KYNU, LARGE1, LARP1, LARP4B, LCLAT1, LGR4, LIMD1, LLGL2, LMCD1, LOC112694756, LPP, LRP8, LRRFIP2, LSM14A, LUC7L, LURAP1L, MACROH2A1, MAP3K2, MAPK6, MARK2, MBTD1, MCU, MDM2,
MDM4, MED13, MED13L, MEGF9, METTL15, METTL16, MGA, MGRN1, MGST1, MICAL3, MICU1, MIS18BP1, MKI67, MLLT10, MLLT3, MLPH, MPG, MPHOSPH9, MPRIP, MRPS18B, MSI2, MSRA, MTCH2, MTCL1, MTCL2,
MUC5AC, MUC5B, MYO10, MYO18A, NAA25, NAA35, NANS, NAP1L1, NAP1L4, NBEAL1, NCKAP1, NCOA2, NCOA6, NCOR1, NEIL3, NFAT5, NFATC2IP, NOL10, NPAS2, NR3C1, NRF1, NSD1, NSD2, NSD3, NSMCE2,
NT5C2, NUCKS1, NUP107, NUP153, NUP160, NUP88, NUP98, NVL, OPA3, OPHN1, P4HA1, PA2G4, PACS1, PACSIN2, PAFAH1B1, PAN3, PATJ, PBRM1, PCCA, PCDH9, PCDHB16, PCNX2, PCSK6, PDE10A, PDE4D,
PDE8A, PDXDC1, PER2, PHACTR4, PHC3, PHGDH, PHLPP1, PIR, PKN2, PKP4, PLD3, PLEKHA6, POC1B, PPP1R12A, PPP1R9A, PPP2R5C, PPP4R1, PPP6R3, PRC1, PRG2, PRKAR1B, PRKDC, PRPF3, PRPF40B, PRRC2B,
PRTG, PSD3, PSMD11, PSMD5, PTBP2, PTCD3, PTGES2, PTGR1, PTK2, PTP4A1, PTPN12, PTPRJ, PUM2, QTMAN, R3HDM1, R3HDM2, RAB10, RAB11FIP1, RAB11FIP3, RAB1A, RALGAPA1, RALY, RAP1B, RAPH1, RBBP4,
RBFOX2, RBM26, RBM47, RBM6, RBMX, RC3H1, RFX7, RGS3, RHPN2, RIC8B, RICTOR, RNF19A, RNF216, RNF38, ROBO1, RPAP2, RPL4, RPRD2, RPS11, RPS14, RPS19, RPTOR, RSL1D1, SANBR, SCAF8,
SEC11A, SEC23A, SEC31A, SENP6, SEPTIN6, SEPTIN9, SERBP1, SETBP1, SFXN5, SH2D4A, SH3D19, SHANK2, SIK3, SIPA1L3, SLA2, SLC19A2, SLC22A23, SLC22A3, SLC25A2, SLC25A21, SLC39A11, SLC3A2, SLC7A5, SLF2, SMAD3,
SMAD6, SMARCC1, SMC4, SMG6, SNRNP70, SNX27, SOS1, SOS2, SP3, SPAG9, SPATS2L, SQSTM1, SREBF2, SRPK1, SRPK2, SRSF4, SSH2, ST3GAL3, ST6GAL2, STAT3, STK24, SUCLG2, SUPT6H, SVIL, SYNJ2,
TACC2, TASP1, TBC1D22A, TBC1D5, TBC1D8, TBL1X, TCF12, TFCP2, TFPI, THADA, THOC2, TIMM50, TM4SF20, TMEM120B, TMOD3, TNFRSF10B, TNPO1, TOP2A, TP53, TPM2, TRIM37, TRIO, TRIP12, TTC19, TTC28,
TUBA1B, TUBB4B, TUBD1, TUT4, TXNRD1, U2SURP, UBE2D2, UBE2G1, UBE2K, UBE2O, UBE2R2, UBN2, UBR2, UBR3, UGDH, UNK, URI1, USP32, USP34, USP36, USP48, USP8, UTP6, VAV3, VCP,
VIM, VPS13A, VPS13B, VRK2, VSIG10, VTI1A, WDFY3, WDR33, WDR70, WRN, WSB1, WWOX, XIAP, YAP1, YIPF4, YWHAE, YY1, ZBTB20, ZCCHC7, ZCCHC8, ZFAND3, ZFYVE16, ZNF398, ZNF518A, ZSWIM6
